Set: MEF2A KD MOUSE GSE47150 CREEDSID GENE 957
Species: Mus musculus
Database: Enrichr library TF Perturbations Followed by Expression
Study: GSE47150
Set type: genes differentially expressed after knockdown, knockout, mutation or overexpression of the named gene
Resource: http://www.ncbi.nlm.nih.gov/geo/

Up-regulated or higher (250):
Abat, Abhd14a, Abi2, ADSS, Ago1, Ahi1, Aldoa, Alg2, Amph, Aplp1, Arpc2, Arpc3, Atp5f1b, Atp5f1e, Atp6v1d, B4galt6, Bag1, Bend6, Bhlhe22, C12ORF57, Cadm1, Caln1, Caly, Camkv, Caml,
Camta1, Cat, Cct5, Cdk8, Cfdp1, Cfl1, Chgb, Cmas, Cnrip1, Coa3, Copz1, Cox5b, Crmp1, Csde1, Ctxn1, Cyb5a, Cyc1, Dcun1d4, Ddx25, Dnaja2, Dnajc7, Dpysl3, Dtx4, Eef1a1, Eef1a2,
Eef2, Eif3f, Eif3i, Eif4g2, Emc2, Ero1a, Fam162a, Fam171b, Fkbp1b, Flot2, Fnbp1l, Fyn, G3bp2, Gars1, Gcsh, Gng4, Gpr17, Gstm5, Gsto1, H2bc13, H2bc4, Hcfc1r1, Higd2a, Hmox2, Hnrnpul1,
Hpcal4, Idh1, Ids, Igfbp2, Igsf21, Inpp5f, Itfg1, Kifap3, Ly6h, Fez1, Maged1, Magee1, Mark3, Mcts1, Morf4l1, Mrps33, Mtch1, Myl12b, Nap1l5, Ncan, Ncdn, Ndfip1, Ndufa13, Ndufa3, Ndufa6,
Ndufa7, Ndufb11, Ndufb7, Ndufs2, Ndufs5, Ndufv2, Ndufv3, Necap1, Nefl, Nefm, Neurod6, Nnat, Nop10, Npdc1, Cnp, Nrep, Nudt2, Olig1, Olig2, Pcbp4, Pcdha2, Pcdhga10, Pcyox1, Pgk1, Phpt1,
Pip4p2, Pitpna, Pkm, Ccn3, Podxl2, Ppia, Ppp1ca, Prmt1, Prmt8, Psmc3, Psmc5, Ptp4a1, Pygb, Rab6b, Rac3, Rack1, Rap1b, Rasl10b, Rgs7bp, Rhoq, Rnf157, Snurf, Rnf7, Rp9, Rpl13,
Rpl13a, Rpl14, Rpl18, Rpl18a, Rpl23, Rpl23a, Rpl24, Rpl26, Rpl27a, Rpl28, Rpl3, Rpl35, Rpl35a, Rpl36a, Rpl4, Rpl5, Rpl6, Rpl7, Rplp0, Rplp1, Rpn1, Rps11, Rps15, Rps23, Rps24,
Rps27a, Rps5, Rps7, Rps8, Rwdd2a, Sbk1, Scamp1, Scarb2, Scg5, Scrn1, Sdc3, Sdhb, Selenof, Selenot, Sla, Septin5, Serpine2, Sfxn1, Sh3gl3, Shank3, Shroom2, Sirt2, Slc30a9, Slc3a2, Slc7a5,
Snap47, Snhg11, Snrpd2, Snx17, Snx2, Acat2, Socs5, Spcs3, Srm, Srp9, Ssbp2, Sst, Stard3nl, Stmn1, Stmn3, Stub1, Stxbp1, Syn1, Taldo1, Tbca, Tbcb, Me1, Tecr, Tkt, Tlcd3b,
Tma7, Tmem132a, Tmem230, Tmsb10, Trappc2, Trim44, Ttc3, Ttll1, Tuba1b, Tubb3, Tubb4a, Ube2d1, Ube2n, Ube2s, Ube3b, Uqcc2, Usp46, Vcp, Vkorc1, Vps28, Wdr7, Ykt6, Ywhah, Zbtb18, Znhit1

Down-regulated or lower (295):
Nrsn1, Ran, Mt3, Camk2n2, Necab1, Selenop, Cck, Adgrb3, Skp1, Rfx3, Hmgn3, Snca, Atp6v0e2, Ift22, Pgam1, Scg2, Atp6v1a, Gpx4, Dad1, Mdh2, Slc25a1, Cox6b2, Bsg, Vim, Spock1,
Dusp1, Hsd17b12, Dynlt3, Sh3bgrl3, Atp2b1, Vsnl1, Spcs1, Enc1, Ramp3, Eif4a2, Rbm8a, Emd, Rab3c, Pcbp1, Gfap, B2m, Pgm2l1, Aurkaip1, Rgs17, Klf7, Rpl41, Dstn, Gabra1, Psma7, Lrrc4c,
Sphkap, Armcx3, Elavl4, Dctn2, Zcchc12, Tppp, Chchd10, Pfn2, Ywhab, Shisa4, Mapk1, Tafa1, Celf4, Dek, Gde1, Ppp2ca, Actr3b, Calb2, Cst3, Arhgdia, Ap2s1, Syt1, Pdpk1, Pgp, Hint1,
Eid1, Tspan13, Rtn1, Pgrmc1, Tcfl5, Tenm1, Epha5, Ptn, Psap, Tmem263, Hsp90ab1, Ampd2, Hsp90aa1, Nedd4, Ppp1r14c, Actr3, Sybu, Bex2, Nrgn, Psmb4, Cycs, Zcchc18, Rpl19, Syn2, Efhd2,
Malat1, Ppp2r1a, Ube2e3, Cox7a2, Bdnf, Rheb, Tmem50a, Negr1, Sertm1, Snhg1, Dbi, Arpp21, Tspan7, Dctn3, Gabarapl1, Sparcl1, Mlf2, Ydjc, Snrpb, Prnp, Dhrs1, Phlpp1, Idi1, Fcgr4, Ppp3ca,
Prdx1, Leprotl1, Rapgef2, Cd24a, Pcp4, Synpr, Lamp5, Pttg1, Chac1, Gnb2, Tspyl4, Calb1, Pfn1, Fos, Lypla2, Rab3a, Rgs7, Oaz1, Stard4, Cnih2, Zc3h15, Slc1a2, Cox6b1, Ccnd2, Hnrnpab,
Srp19, Hprt1, Serinc1, Atp5f1a, Rnf145, Prdx6, App, Actb, Cdc42, Sap30, Nap1l1, Dmxl2, Syt16, Calm2, Tceal9, Cdkn1a, Vgf, Gpm6a, Bex1, Atp1b1, Thrsp, Pdap1, Anp32a, Sptbn1, Xbp1,
Nbea, Nme2, Tmem86a, Brk1, Rgs4, Apoe, MT2A, Resp18, Pnma8b, Mapk3, Rasgrf1, Plk2, Prr13, Gnai1, Mef2c, Basp1, Dusp14, Snap25, Plppr4, Jkamp, Cbx6, Ier3, Fth1, Atp6v1f, Ago2,
Morf4l2, Lmo4, Rps2, Mettl9, Klf9, Efnb3, Mdh1, Ilk, Atp5f1d, Id4, Pom121, Crip2, Ackr1, Gng10, Camk2n1, Nptn, Fscn1, Synj1, Atf4, Rxrb, Pdpn, Scg3, Slc16a2, Rbfox1, Atp5pd,
Eeig2, Pcdh8, Fam131a, Gpr85, Polr2k, Zwint, Map1b, Selenow, Arf5, Acvr2a, Hsbp1, Plxnc1, Ptma, Gja1, Gpm6b, Gap43, Gpx1, Fam107a, Fbxw11, Slco1c1, Higd1a, Clu, Mef2a, Rbfox3, Cdkn1b,
Prdm8, Saraf, Myh10, Selenom, Fbxw7, Insig1, Nr2f1, Esd, Rcn2, Lhx2, Uqcrfs1, H2az1, Pcdh19, Pla2g7, Spryd3, Cd81, Celf1, Mthfd2, Atp6v0d1, Stx1a, Hmgb3, Tomm20, Slc17a7, Tafa2, Atp6v1c1,
Psma4, Gda, Wfs1, Cdipt, Pdxp, Uqcr11, Nwd2, MARC2, Cct6a, Jun, Scoc, Prkar1a, Clptm1l, Selenok, Cep20, Pabpn1, Atp6v0c, Grm7, Herpud1, Xist
